Compound: aciclovir
Species: Homo sapiens
Database: DSigDB
Evidence: expression signature from Connectivity Map microarrays

Down in PC3 cells (1):
ATXN7L3B

Up in PC3 cells (1):
- ANP32A (acidic nuclear phosphoprotein 32 family member A)
